# CPC012 NPC 24H-BRD-K83355732-10.0

Organism: Homo sapiens
Source: Enrichr library LINCS L1000 Chem Pert
Set type: genes differentially expressed after treatment with a drug or compound
Resource: https://clue.io/

Up-regulated or higher (34):
- CR2 (complement C3d receptor 2)
- CPS1-IT1 (CPS1 intronic transcript 1)
- PLXNA1 (plexin A1)
- ARHGAP35 (Rho GTPase activating protein 35)
- COL19A1 (collagen type XIX alpha 1 chain)
- SIKE1 (suppressor of IKBKE 1)
- HIF1A (hypoxia inducible factor 1 subunit alpha)
- GDI2 (GDP dissociation inhibitor 2)
- HLF (HLF transcription factor, PAR bZIP family member)
- HESX1 (HESX homeobox 1)
- RHOV (ras homolog family member V)
- SRGN (serglycin)
- AZI2 (5-azacytidine induced 2)
- GPRASP3 (G protein-coupled receptor associated sorting protein family member 3)
- PODNL1 (podocan like 1)
- SPINK2 (serine peptidase inhibitor Kazal type 2)
- CASP10 (caspase 10)
- CRB1 (crumbs cell polarity complex component 1)
- SLC25A46 (solute carrier family 25 member 46)
- IFNA2 (interferon alpha 2)
- BBX (BBX high mobility group box domain containing)
- HEMK1 (HemK methyltransferase 1, mitochondrial release factors N(5)-glutamine)
- FEV (FEV transcription factor, ETS family member)
- DKC1 (dyskerin pseudouridine synthase 1)
- FAM149A (family with sequence similarity 149 member A)
- SPPL2B (signal peptide peptidase like 2B)
- DPF2 (double PHD fingers 2)
- PPARG (peroxisome proliferator activated receptor gamma)
- ASRGL1 (asparaginase and isoaspartyl peptidase 1)
- PRKACA (protein kinase cAMP-activated catalytic subunit alpha)
- ATP2B2 (ATPase plasma membrane Ca2+ transporting 2)
- BLOC1S1 (biogenesis of lysosomal organelles complex 1 subunit 1)
- DLK2 (delta like non-canonical Notch ligand 2)
- CPS1 (carbamoyl-phosphate synthase 1)

Down-regulated or lower (48):
AAK1, ACTL7A, ADAM17, AKAP13, ALDH3A2, ALDH9A1, ALDOA, APMAP, ARSD, ATP5F1D, CCKAR, CDC14A, CDC14B, CHRNG, CLEC1B, CLEC2B, COPS7B, CTTN, DCAF11, DTX2, ERO1A, FERMT2, FZD9, GATA1, GGCX,
H2BC8, HLA-DRA, HTR2C, HUS1, IFNW1, IL15, ITGA5, ITIH4, JMJD7, KLHL20, MAP7, MLEC, MRFAP1L1, MRM1, NUDT9, PNMA2, POLE2, PRNP, QKI, TAX1BP1, TMEM230, USP7, WASHC3
